Organism: Homo sapiens
Source: Harmonizome dataset NIBR DRUG-seq U2OS MoA Box Gene Expression Profiles
Set type: drug perturbation
Association: gene-drug perturbation associations by differential expression of gene following drug perturbation
Measurement: gene expression by RNA-seq

Decreased expression (4):
CALB2 SLC35C1 CHST12 CSRNP1

Gene list: DA-32-QL71_0.01uM
Dose=0.01uM, Namodenoson, Adenosine A3 Agonists targeting ADORA3 (Novartis, 3035850)
Link: https://pubchem.ncbi.nlm.nih.gov/compound/3035850
